CPC014 HT29 6H-hy-10966-10.0
Homo sapiens, Enrichr library LINCS L1000 Chem Pert

Set type: genes differentially expressed after treatment with a drug or compound
Resource: https://clue.io/

Up-regulated or higher (41):
- ACOX1 (acyl-CoA oxidase 1)
- ADH5 (alcohol dehydrogenase 5 (class III), chi polypeptide)
- APOC4 (apolipoprotein C4)
- BBIP1 (BBSome interacting protein 1)
- BRCA2 (BRCA2 DNA repair associated)
- CAPN10 (calpain 10)
- CAPN9 (calpain 9)
- CCND2 (cyclin D2)
- CYP1A2 (cytochrome P450 family 1 subfamily A member 2)
- DACT1 (dishevelled binding antagonist of beta catenin 1)
- DLGAP2 (DLG associated protein 2)
- DST (dystonin)
- DYNC1LI2 (dynein cytoplasmic 1 light intermediate chain 2)
- EBP (EBP cholestenol delta-isomerase)
- ETV2 (ETS variant transcription factor 2)
- FZD9 (frizzled class receptor 9)
- GFPT1 (glutamine--fructose-6-phosphate transaminase 1)
- GPER1 (G protein-coupled estrogen receptor 1)
- HDGFL3 (HDGF like 3)
- HSPA1L (heat shock protein family A (Hsp70) member 1 like)
- ICAM3 (intercellular adhesion molecule 3)
- IDS (iduronate 2-sulfatase)
- IDUA (alpha-L-iduronidase)
- IL22RA1 (interleukin 22 receptor subunit alpha 1)
- KLHL20 (kelch like family member 20)
- NOTCH1 (notch receptor 1)
- NR1H2 (nuclear receptor subfamily 1 group H member 2)
- OXA1L (OXA1L mitochondrial inner membrane insertase)
- OXCT1 (3-oxoacid CoA-transferase 1)
- PKP3 (plakophilin 3)
- PLPBP (pyridoxal phosphate binding protein)
- PRX (periaxin)
- RFPL2 (ret finger protein like 2)
- SERPINB13 (serpin family B member 13)
- SKP1 (S-phase kinase associated protein 1)
- SMC1A (structural maintenance of chromosomes 1A)
- SOD2 (superoxide dismutase 2)
- SPN (sialophorin)
- SRC (SRC proto-oncogene, non-receptor tyrosine kinase)
- TRAM2 (translocation associated membrane protein 2)
- ZSCAN32 (zinc finger and SCAN domain containing 32)

Down-regulated or lower (95):
- ABCA5 (ATP binding cassette subfamily A member 5)
- ABCA6 (ATP binding cassette subfamily A member 6)
- ACAA2 (acetyl-CoA acyltransferase 2)
- ACSBG1 (acyl-CoA synthetase bubblegum family member 1)
- AGFG2 (ArfGAP with FG repeats 2)
- AIF1 (allograft inflammatory factor 1)
- AIP (AHR interacting HSP90 co-chaperone)
- AKR1B1 (aldo-keto reductase family 1 member B)
- ALX3 (ALX homeobox 3)
- AMACR (alpha-methylacyl-CoA racemase)
- AOX1 (aldehyde oxidase 1)
- APOBR (apolipoprotein B receptor)
- APOC1 (apolipoprotein C1)
- ARHGAP25 (Rho GTPase activating protein 25)
- ARHGAP33 (Rho GTPase activating protein 33)
- ATP2A3 (ATPase sarcoplasmic/endoplasmic reticulum Ca2+ transporting 3)
- ATP2B1 (ATPase plasma membrane Ca2+ transporting 1)
- ATP2C1 (ATPase secretory pathway Ca2+ transporting 1)
- ATP5PO (ATP synthase peripheral stalk subunit OSCP)
- ATXN7L1 (ataxin 7 like 1)
- AURKA (aurora kinase A)
- BAHCC1 (BAH domain and coiled-coil containing 1)
- BHLHE40 (basic helix-loop-helix family member e40)
- BMP1 (bone morphogenetic protein 1)
- C2 (complement C2)
- CA4 (carbonic anhydrase 4)
- CA5B (carbonic anhydrase 5B)
- CACNA1I (calcium voltage-gated channel subunit alpha1 I)
- CARMIL1 (capping protein regulator and myosin 1 linker 1)
- CCL5 (C-C motif chemokine ligand 5)
- CDC40 (cell division cycle 40)
- CDC42EP2 (CDC42 effector protein 2)
- CEP57 (centrosomal protein 57)
- CEP85 (centrosomal protein 85)
- CMKLR1 (chemerin chemokine-like receptor 1)
- COBLL1 (cordon-bleu WH2 repeat protein like 1)
- COLGALT2 (collagen beta(1-O)galactosyltransferase 2)
- CRIM1 (cysteine rich transmembrane BMP regulator 1)
- CROCC (ciliary rootlet coiled-coil, rootletin)
- CTBS (chitobiase)
- DBH (dopamine beta-hydroxylase)
- DCAF8 (DDB1 and CUL4 associated factor 8)
- DDIT4 (DNA damage inducible transcript 4)
- DDX3X (DEAD-box helicase 3 X-linked)
- DHPS (deoxyhypusine synthase)
- DHRS9 (dehydrogenase/reductase 9)
- DNAJB4 (DnaJ heat shock protein family (Hsp40) member B4)
- DPP6 (dipeptidyl peptidase like 6)
- DR1 (down-regulator of transcription 1)
- ECHDC1 (ethylmalonyl-CoA decarboxylase 1)
- EDA (ectodysplasin A)
- EHMT1 (euchromatic histone lysine methyltransferase 1)
- FAM13A (family with sequence similarity 13 member A)
- FAM149B1 (family with sequence similarity 149 member B1)
- FAM153A (family with sequence similarity 153 member A)
- FASLG (Fas ligand)
- FGF5 (fibroblast growth factor 5)
- FKBP1A (FKBP prolyl isomerase 1A)
- FKBP4 (FKBP prolyl isomerase 4)
- FUT9 (fucosyltransferase 9)
- GABRE (gamma-aminobutyric acid type A receptor subunit epsilon)
- GAD1 (glutamate decarboxylase 1)
- GPATCH1 (G-patch domain containing 1)
- GTSE1 (G2 and S-phase expressed 1)
- GZMA (granzyme A)
- H2BC8 (H2B clustered histone 8)
- H3C8 (H3 clustered histone 8)
- HDAC6 (histone deacetylase 6)
- HINT1 (histidine triad nucleotide binding protein 1)
- HLA-DRA (major histocompatibility complex, class II, DR alpha)
- HS3ST1 (heparan sulfate-glucosamine 3-sulfotransferase 1)
- HSD17B11 (hydroxysteroid 17-beta dehydrogenase 11)
- IL4R (interleukin 4 receptor)
- ITGBL1 (integrin subunit beta like 1)
- JADE2 (jade family PHD finger 2)
- JPT2 (Jupiter microtubule associated homolog 2)
- LPGAT1 (lysophosphatidylglycerol acyltransferase 1)
- MRPL19 (mitochondrial ribosomal protein L19)
- NALF1 (NALCN channel auxiliary factor 1)
- NOS3 (nitric oxide synthase 3)
- NPR2 (natriuretic peptide receptor 2)
- NPRL2 (NPR2 like, GATOR1 complex subunit)
- NUP133 (nucleoporin 133)
- PSMB10 (proteasome 20S subunit beta 10)
- RBM6 (RNA binding motif protein 6)
- RFX5 (regulatory factor X5)
- SESN1 (sestrin 1)
- SH3BP5 (SH3 domain binding protein 5)
- SINHCAF (SIN3-HDAC complex associated factor)
- SMNDC1 (survival motor neuron domain containing 1)
- TCERG1 (transcription elongation regulator 1)
- TIMM9 (translocase of inner mitochondrial membrane 9)
- TNIP1 (TNFAIP3 interacting protein 1)
- TSPAN3 (tetraspanin 3)
- URI1 (URI1 prefoldin like chaperone)
